Organism: Homo sapiens
Source: Enrichr library LINCS L1000 Chem Pert
Set type: genes differentially expressed after treatment with a drug or compound
Resource: https://clue.io/

Up-regulated or higher (118):
A2M, ABCA1, ABCC3, ABCG1, AHNAK2, ALCAM, AMDHD2, ANGPT1, ANGPTL2, ASAH1, BEX3, BHLHE41, C5AR1, CBLB, CD36, CD55, CDKN1C, CELF2, CEMIP, CHI3L1, COL14A1, CST1, CTSA, CTSL, CUTA,
CXCL5, DDIT3, DDR1, DHRS2, DHRS3, DLK1, DUSP1, DUSP4, EPAS1, ETFB, F13A1, FAM50A, FNDC3B, FTH1, FXR1, GAA, GLRX, GNPDA1, GPC3, GPNMB, GRN, HBP1, HEXA, ICAM1, IDS,
IGF2R, IL1B, IL1R1, IRS1, IRS2, ITGA3, ITGAV, KIZ, KLHL24, LAMP2, LDLR, LEPROT, LGALS3, LIMS1, LPAR1, LPCAT1, LXN, MAFF, MAGED1, MAP3K5, MAP7, MARCHF6, MCOLN1, MDK, MLPH,
MMP1, MXI1, NAMPT, NEAT1, NEU1, NPC1, P2RX4, P4HTM, PBXIP1, PLAT, PLCB1, PLIN2, PLXND1, PROS1, PTGS2, QPCT, RALGDS, RND3, ROBO1, RRAGD, SAT1, SDCBP, SEMA3B, SHC1, SLC16A6,
SLC2A3, SLC7A11, SPINT1, SQSTM1, STXBP2, SULT1A1, TCEAL4, TFPI2, THBD, TPP1, TXNIP, USP3, USP34, VEGFA, VPS41, WDR45, WIPI1, XIST

Down-regulated or lower (105):
ACAT2, ADRB2, AK4, ASF1B, ATAD2, BIRC5, BOP1, CCNA2, CCNF, CD24, CDC25A, CDC6, CDC7, CDK1, CENPU, CTPS1, CYP1B1, DHFR, DNAJC9, DNMT1, DONSON, DTL, EED, EIF4E, ELAVL1,
ENAH, EZH2, FANCI, FEN1, GINS1, GINS2, H2AX, HELLS, HMGB1, HMGB2, HOXA10, ICMT, IGKC, JPT1, LIG1, LMNB1, LMNB2, LSM4, MCM10, MCM2, MCM3, MCM4, MCM5, MCM6, MCM7,
MMP9, MTHFD2, MYBL1, MYBL2, MYCBP, NCAPG2, NDC80, PAICS, PCLAF, PCNA, PGAM1, PLAC8, PLK1, PLS1, PNP, PRIM1, PRKAR2B, PRPS1, PXMP2, RACGAP1, RANBP1, RFC3, RFC4, RRM1, RRM2,
SEPHS1, SHMT1, SLC43A3, SMAGP, SNRNP40, SNRPB, SPP1, SRM, SSX2IP, STMN1, SUV39H1, TBC1D1, TIMELESS, TK1, TMEM109, TMEM176B, TMEM47, TMPO, TNFAIP8, TPX2, TRIP13, TUBB4B, TUBG1, UAP1, UNG,
USP1, VRK1, YWHAE, YWHAH, ZWINT

Gene list: LJP006 MDAMB231 24H-WYE-125132-10
